Organism: Homo sapiens
Source: Harmonizome dataset LINCS L1000 CMAP Chemical Perturbation Consensus Signatures
Set type: small molecule perturbation
Association: gene-small molecule associations by differential expression of gene following small molecule perturbation
Measurement: gene expression by L1000 assay

Increased expression (312):
ATF5, CD320, MSRA, VDAC1, FMO1, TYRP1, CNDP2, EPHB4, GUCY2F, SLC22A6, FBLN5, TRPV5, CIAPIN1, NPHS2, PHF24, ARHGAP24, ST8SIA3, SLCO4C1, GPM6B, TTC28, PSME3IP1, CYSLTR1, SLC13A1, LGMN, CXCR2,
LYZL6, RNPS1, PBLD, CANT1, SLC5A12, DDIT3, ALDH8A1, HAO2, ADGRA3, CNTN6, RACK1, USP2, FAM193A, PAH, AFM, GBA3, TP53TG1, SLC22A2, SLC75A1, XPNPEP2, SNRPF, H4C1, TIAM2, AFF2, PLEKHA5,
GAREM1, MGST2, USP29, RGS12, YTHDC2, PTPRD, MYEF2, KCNMB4, GM2A, KL, RAP2B, TRIO, FSTL1, NAT8B, HOXD1, MC4R, LRIG1, RBM19, KERA, PIGG, SERPINB4, SATB2, GJB5, OR11A1, CORIN,
PAPOLG, MTIF2, THSD4, TNN, ZNF695, ZBTB24, ANKRD11, MCF2, MYO16, KBTBD11, SLC47A1, CYP4A11, PARP8, MLANA, TNFSF13B, TRPC6, RPA4, PPBPP2, ALOX12, PLAT, SLC5A4, IFIT2, CRHBP, GLYAT, LMO2,
UBE2D2, FOXF1, NR5A1, RNF4, QPCTL, KIF16B, OR2S2, NANOG, LARP4B, SLC12A1, FTO, BHMT2, LDB2, CADPS, FBP1, APOM, PEX5L, AKR7A2, SCAND1, SHLD2, ALDH4A1, FRYL, NPAT, ZNF271P, ZNF839,
NIT2, CEP152, MANSC1, NIPSNAP3B, LRP2, ZNF81, SHBG, RAB17, TGFBRAP1, G6PC1, CRLF2, TGFBR3, RAB11A, SCN11A, IDI2-AS1, RAVER2, CDH9, ENTREP2, ATP11A, GNG11, VPS35, PTGER4, SEMA6A, RPL37, IFIT3,
FAM13B, NOX3, SLC2A9, GRM7, IL33R, TGS1, CUBN, FANCI, SERPINA6, TGFB1I1, ZNF510, GDF10, RUNX1T1, DPPA4, UGT2A3, SEMA3A, CAPN3, KCNH6, ANXA3, SLC15A3, KCNV1, MAEA, MAB21L4, DCLK2, PUM3,
ALPL, PDZRN4, TOX, PTK2, FGFBP1, SLC2A4, NRTN, STEEP1, SOX17, TRPM1, BMP2K, FAM174B, KRTAP2-4, ZNF236, NOP14, MFAP4, CNTN5, GLRA3, RNF44, COL4A6, ADGRL2, TAS2R16, MGLL, ECM1, ABCB1,
SIGLEC1, ERC1, GPR20, RAB21, AJAP1, HS3ST2, FBN2, HESX1, NDUFB2-AS1, SLC16A6, EHHADH, SFRP1, DPP8, OR2F2, OR6A2, KCNMB3, AKT3, PRKX, KCNJ15, NELL1, ADAM23, POLQ, SFN, APC, IFNA16,
ZFYVE26, PHF20, TNP2, C2CD5, CDC45, KIAA0319L, NPVF, PRG4, QTRT2, NDE1, PABPC3, S1PR5, OR2B2, HSPA1A, MT1F, GYS2, DUSP7, TPK1, BHMT, RPL23AP32, EOGT, GRM6, SF3A3, OR1E1, CHEK2,
CACNA2D3, IRF2, SLC12A3, ACE2, EHD3, C6orf47, KLRB1, MIA2, PHTF1, FAM135A, BRCA2, PPP4R4, STX6, CTAGE1, PMEL, CLINT1, ADCY10, CALCB, DIAPH3, KLF7, PNPLA3, URB1, BTBD18, TAAR2, FCGR3B,
LAD1, TAC1, ZNF623, UMOD, SLC66A2, CHML, PNOC, BARD1, MYOZ3, REEP4, SNX4, MAML1, TRIM32, LETM1, SOCS6, TUBB6, ZEB2, GPR85, DUSP6, PAX4, AQR, PDZK1, NBL1, ZNF157, SCAF4,
BBOX1, LPA, LILRA2, KIAA0408, ZNF234, CABP5, OR2J3, ADGRE3, SLC17A3, IFNA1, DEPDC5, DDAH1

Decreased expression (256):
PYCR1, LRPAP1, RPS6, ATP1B1, HOXD10, GLRX, ATP8B2, DAPK2, RUVBL1, MRPL12, SV2A, SSBP3, IGFBP3, PRR14, SPEG, HOXB9, NENF, CR2, HOXC8, STX10, ZFPL1, GPR35, LRRC1, UNC119B, AOPEP,
RAB3IL1, NTSR1, GLUL, RPS13, GRAP2, PIP5K1A, PDCD2, KLHL1, TCIRG1, RND2, LINC01260, FPGS, SMARCD2, LLGL1, H2BC5, ZNF669, IBSP, ADA, FAU, PSMC4, PPIEL, SAC3D1, PSMB3, PDE6G, ANKZF1,
ILK, RHBG, C11orf16, GALE, TMEM135, YJU2B, TPD52L1, KAT8, RFX2, HIVEP3, CYP4F12, LIMD2, GJA8, MAFK, MAPKAP1, NCBP2, S100A3, PYY, ZIM2, TRIM25, CA5BP1, CADM4, ST6GALNAC4, MED12, SLC18A3,
ZNF576, KLHL27, SRPK3, HTR5A, PSMB1, ANP32B, TFRC, PYY2, SAP30, NBR1, LTA, PRKAG2, DSCAM, RAB40C, HSD17B3, HAND1, IFT140, KLHL12, SNAI1, MTERF4, POU3F4, CIAO3, ID3, ANGPT2, CHPF2,
PHOX2B, DDX51, GADD45G, CDK9, RBPJL, GSR, TRAT1, USF2, TMBIM1, RYK, TOM1L2, CACNB1, SPAG8, RIMS3, CR1, IVNS1ABP, DCTN3, DEPP1, RPS9, TMOD3, CD44, PTPRF, TBX10, PSMB5, HTRA2,
AURKC, EFNA3, DGKD, SIT1, BFSP1, ECH1, SYBU, GIT2, TRAF4, AAAS, HCP5, AMBN, HTR1E, COL11A2, CALU, PSMD8, SMARCD3, C1orf105, P2RX2, ELK1, VAMP4, GAST, KLK15, PRB1, PLA2G5,
THAP3, UBE2C, ARL4A, CHRNA3, NFIX, RPS3A, DEDD, SH2D1A, MAP3K19, SLC27A5, AUP1, PROP1, KCNS1, LMO1, AEBP1, CRYBB2, DBH, PTPRJ, ERMP1, MYBPC3, ADRB3, MRAS, TMCO1, LILRB1, AMELY,
GREB1L, RAMP1, GRK2, DNASE2, RPS15A, CSNK2A2, ZFP37, CAPRIN1, ERAL1, MAB21L2, RABL6, FCER2, TSPAN15, RNF11, CLK3, RNF141, GCGR, EXD2, TYK2, ANKRD36, NIPAL3, FZR1, PRPF39, ADAM15, CDKAL1,
EPB41L4A, GATA4, MATN4, CMAHP, VPS26A, FBXO42, RPS4X, MNX1, AVPR1A, OAZ3, PSMB6, BCL2L11, FAF1, IFNG, MIR9-1HG, KEL, MAVS, CLIP2, EXT2, ASAP3, TLE3, GADD45GIP1, CTDSP2, BET1L, GHRHR,
MAPRE3, ZSCAN5A, PAFAH1B3, NELL2, UBASH3A, KPNA3, RAB5C, PLXNA3, DEAF1, H1-2, CD3G, TACR2, NUDT3, ACYP2, STEAP3, PFKFB4, RPS6KB2, TFDP3, BCL6, SENP3, SETMAR, SERBP1, PDE11A, TDRD1, SSX3,
GFI1, IGSF3, ITGA5, TUBA4B, CA9, SASH3

Set: BRD-K09975370
